CRCGN013_HEPG2_24H:D11
Homo sapiens, Harmonizome dataset Carcinogenome Chemical Perturbation Carcinogenicity Signatures

2-chloro-p-phenylenediamine sulfate 2.5 um perturbation at 24 h in HEPG2 (Carcinogenome)

Set type: small molecule perturbation
Association: gene-small molecule perturbation associations by differential expression of gene following small molecule perturbation
Measurement: gene expression by L1000 assay

Increased expression (563):
ADGRE5, KLHL21, PPARG, CARMIL1, RELB, OXCT1, LOXL1, INSIG1, SLC25A13, GSTZ1, SYNE2, GPER1, AXIN1, PARP1, TIAM1, ANKRD10, KDM5A, PRKCD, EDN1, SLC25A46, CCL2, NOL3, SORBS3, DDX10, TMEM243,
ITFG1, CHN1, ETS1, ICAM1, MAPKAPK5, C2CD2, MAMLD1, CKB, OXSR1, MRPS2, STXBP2, UGT8, CCL18, DNMT3A, TOMM34, PRKCH, CHMP6, ANOS1, NPDC1, WFDC2, MAPKAPK2, COL9A1, VAV3, PSMG1, CYBA,
THAP11, RPL39L, HLA-DRB4, PTPN6, SLC35A1, PSME2, COBL, SUV39H1, NR1D2, SQOR, CHI3L2, PIM2, ZC3H3, CTNNB1, ABCB6, SEMG1, TIMP4, CNOT1, TMEM231, RAMP2, MAPK1IP1L, SNW1, TGM4, ABHD6, HLA-DMA,
CD177, EGR1, CASP10, CAPN6, TRAF3, DHX29, PRCP, BEGAIN, TCN2, VIPAS39, COL9A3, COCH, GDF7, ST8SIA1, RAP1GAP, NAE1, FBXO2, TAF4B, LIMD2, GJA4, ARL4A, UAP1L1, TBC1D17, ASB9, RNFT2,
NMNAT2, ATP6V1D, IFT56, SF3A2, MSH6, SPA17, MEF2B, PIP5K1B, C2CD5, PARM1, SBNO1, HDGFL3, TLE3, NFATC1, TRDMT1, ADIPOR2, MLYCD, ATP1B3, NPR2, DYNC1I1, CEPT1, TCFL5, GPM6B, GNG4, LGALSL,
CAMKMT, SLCO2A1, KIF5C, CST4, PPFIBP2, COQ3, CA10, VWA5A, KATNB1, MTA2, COL11A2, LDAF1, NEK2, POLR2I, CHPT1, ING1, CDKN2A, INPP5E, MNS1, PUS7, TRIP13, LPIN1, WFDC1, MAGI2, AFF4,
DBNDD2, CARM1, MYO5C, SELE, SH2D1A, GSTK1, RPP25, ABCG2, PLLP, SPINT2, CX3CL1, FBXO17, PPP3R1, CHRDL1, DLGAP5, CKMT1A, CATSPERZ, COMMD8, CCRL2, EXTL1, MUC4, FOXH1, SPATA2L, TKTL1, IFT57,
PRDM14, VIPR1, FOXC2, WDTC1, MAGEC1, CD40, IQSEC2, CAMK4, RCAN3, SDC2, CNRIP1, DENND2D, MNMIP1, CCNA1, SLC39A4, PGBD5, PDHA1, OARD1, NT5DC3, KCNC1, MLH1, PPARGC1A, SIK2, HAS2, PGRMC1,
IL1RAPL1, NEK3, MUC2, S100A13, SPTAN1, ZNF589, PPP4R4, CLCA4, BTK, PARP11, MAGEA6, CST2, CELSR3, SCN1A, LRP5, ERCC2, CCL13, NUTF2, CDK19, GPD1L, ICAM2, STK26, BRINP1, SHCBP1, SLC47A1,
DMTF1, PLCD1, CDX2, CER1, GDAP1, MAN1C1, KCNA1, MRPL34, FGF12, PACSIN3, IFNG, LUC7L2, PTPN18, JAM2, TNFRSF1B, RAB28, MAGEA12, NFE2L2, OGFRL1, PEX5, GLB1L2, PRUNE2, FXYD6-FXYD2, CNMD, MATN2,
NFKB1, GGNBP2, PALLD, ST6GALNAC2, GMPS, CLCN2, MCF2L, CENPN, DBF4, PRMT3, SSX2IP, BUB1B-PAK6, GPHN, RDH11, NCOA1, SEL1L3, UPP1, GCHFR, TFF1, CSGALNACT1, KCNJ10, PTGDS, PDE2A, TAF1B, STAG3,
FOXA2, RIBC2, CASP2, NEFH, SERF1A, PDSS1, IST1, SAV1, STRN4, DUS2, ZNF215, PCOLCE2, SPACA9, MCCC1, PAXIP1, VIL1, RIPOR1, BCL2A1, LEFTY2, CHAC1, KLHL7, OLFML2B, ANO10, LEFTY1, RENBP,
APOO, SLC68A1, ADAMTSL4, DLST, MYRIP, NXPE3, BCL2L14, TAF9, GPC5, TTC12, SAP130, IRF6, HIPK2, SUPT16H, KCNH1, TNFAIP2, PA2G4, AGPAT4, CENPS-CORT, CEBPG, SLC38A6, STIM1, SMAP1, PPIC, ETFB,
KLHDC4, ADA2, STXBP5L, ALPL, RAB31, CHAD, VSIG10, ECHDC1, TM4SF20, RBKS, LAG3, FBXO31, RIOX1, EFHD2, PSD3, ATF4, TRANK1, KREMEN2, ARMCX2, ARHGDIA, DHRS9, BGN, PALS2, AGTPBP1, CCT6B,
RPIA, ANXA13, SSX4B, SDHD, L1TD1, CXCL5, AGPAT5, MRPS31, WASHC3, SSR3, TSG101, ENPP2, CPM, MRFAP1L1, SNRNP70, IL17RB, NFKBIB, RAB30, OCA2, PSENEN, GAS6, TDP1, SPATA6, CMC2, ODF2,
SEMA3B, NINJ1, IL3RA, GRM5, GNA14, SLCO4A1, CPT1A, MIS18A, RHBDF2, SIK3, KDM4D, IMMT, IGFBP4, IL1R2, SLC12A7, ISOC2, SIPA1L1, HS3ST2, LGR4, KDELR1, PRSS16, SCFD1, ADAMTSL2, ALG9, PLP1,
BATF, PLPP1, GCSH, COL5A3, LRRC61, PIGH, CCL14, OPRK1, CTNNA2, NXPH4, MGLL, GALNS, EPS8L3, TRIM13, REPIN1, CDH10, AATF, VTI1B, VWA1, POU4F1, SRD5A2, EPS15L1, PAOX, FASTKD1, TMEM140,
LOC124908558, LRRC49, CRY1, CDX1, ELOVL6, ZDHHC14, VSIG2, GABRB3, CH25H, RAB43, SS18L2, CNTNAP1, GPRC5B, GABRA6, SLC67A1, VCX3A, VIPR2, CWH43, MYO19, CABP1, SYMPK, HSD11B2, DDX43, EHD1, RIMS1,
RPL36AL, BCL3, USH1C, SEPTIN9, ODAM, PTN, SEMA6A, CD79B, VTA1, CRLF3, HLA-DRB3, PITPNM1, ST3GAL5, PCDH9, TESPA1, TNFRSF4, IRF4, SCAMP4, TUBB2B, SAMD4A, PGAM4, TMEM94, HOXB13, BMP7, CRYGB,
ZPR1, GID4, PIMREG, CDKN2C, MACIR, FAM169A, SAP30L, LOC105379278, HEBP1, SLC39A8, MLF1, LRP6, TNMD, FKBP8, MAP3K6, MRTFB, FAM107A, LSM6, TEAD4, SPOCK3, SIRPG, CGRRF1, NCS1, ZNHIT6, SMPD3,
GPC4, FNDC11, RIOK2, TRH, ACADS, LRRC23, SMARCD1, ZNF195, PKNOX2, FIRRM, GAGE8, NECTIN3, ROBO1, CSAG2, KCNJ9, GGT5, TECR, KATNIP, NSMF, CSF2, DLAT, BBOF1, HTATIP2, ACKR1, GDE1,
SLC26A4, SLC4A1AP, DNASE2, CAPN10, WDR19, RPF1, CTDSP2, SCAF8, NUDT19, PPDPF, ACP5, TRIP10, CCNH, COL4A1, GABRB2, LTF, RFX1, LTBP4, GRINA, LIN28A, SSBP3, GPX7, CASP9, NLGN4Y, ZNF226,
PIGZ, MCTP1, UPF3A, DNAI1, YTHDF1, EMC9, SPC25, RAPGEF1, PARPBP, ABTB2, CAPN5, NAALAD2, SNAPC1

Decreased expression (561):
CASP7, GDF15, PCNA, CDC25B, ADI1, UGDH, DNAJA3, EGF, TM9SF3, FIS1, ABHD18, NRIP1, LSM5, TUBB6, PRPF4, GDPD5, BCL2L13, MAP4K4, CLTB, MORC2, ADAM9, P4HB, ZNF133, IER2, MACF1,
RALGPS2, PSMD2, SCAND1, SNRPC, BCL7B, ZNF623, CATSPER2, REEP5, TNFSF4, CERS4, TMEM165, PFDN1, PAM16, SLC35B1, AMMECR1, PSMD3, CPEB3, TMED9, GBE1, ZNF500, MAVS, SCARB2, KLHL27, PARG, MARCHF5,
STK38, PPP1R13B, HABP2, RANBP6, UQCC1, RNF11, SP140L, TAS2R10, TRMT1L, SCRN1, METTL22, ZNF263, VASH1, ZNF692, HP1BP3, PLGLB2, ZNF91, PPIH, SPINK1, PDIA5, IDH3B, HAX1, ZNF200, ESF1, DDRGK1,
UFD1, TM2D1, SMUG1, PSG5, SERPINE1, HMOX2, SLC25A16, SEC24B, PMCH, RBM22, RAB40C, NDST2, GAREM1, SERHL2, DYNLT1, FAF2, UGT2A3, GRB7, RAB5IF, ZNF136, RPS5, B2M, SEC61B, RBM41, PSPC1,
HLA-A, NOX4, HLA-C, USP18, SERPINB2, KLHDC8A, DNAJC13, RPL26L1, SNCA, RPS9, BABAM1, QSOX1, METTL9, SH2D4A, WDR13, ATG12, NDUFB6, CMPK1, TRIL, SEC61A1, PGRMC2, HARS1, ZNF248, NIT2, SUCO,
FTCD, CEBPE, TMEM230, GALNT15, CD300A, NDUFB1, NHLRC2, GSTCD, SEC61G, MYNN, NNAT, PCGF3, ANKRA2, ACAP2, UBA52, XAF1, UGT2B15, ENGASE, ABCF3, COPS4, ERV3-1-ZNF117, DCTN3, BLVRB, NME2, PLA2G12A,
SLCO1B1, EMC3, RPS19, HBD, CEP152, ZKSCAN2, PLOD3, MAGT1, GSTM2, PI4KB, SGPP2, KAT2B, PCCB, CYB5R5, RNF170, CHCHD2, MINPP1, RECK, TENT2, SNRPB, ARHGAP12, CYB5A, RANGAP1, UQCRQ, COX7A2L,
CITED2, ATP13A3, APMAP, GIGYF2, DNAJB2, ZSCAN16, NHP2, ENG, EDEM3, BFAR, FANCG, TMEM204, RPL10A, ZNF337, LOC107986346, CDC45, SAR1B, UNKL, DNTT, PMP22, RPS8, HOMER3, NXT1, UBL5, PDIA3,
DDX41, TOMM6, TUBGCP4, ITGB2, GADD45A, ZNF573, DENND4C, HPX, UQCR11, PDLIM3, DBN1, TFEC, DBF4B, TMEM258, HSPA1B, GAR1, DZANK1, POMGNT1, FBXO42, TTLL1, ACLY, SGSM3, AMBP, DDIT4, ZNF236,
SCN9A, NOPCHAP1, RNF19A, STK10, CARD8, TWF2, MYOM1, SH3BP5, SOX11, IER5, P4HA1, SCGB2A2, WSB1, PPP4R1, GSDMB, E4F1, LRRC31, CD53, ATP7A, OR51E2, KIF5B, DCTD, SUGP1, MAP3K7CL, FGB,
NDUFA13, MZT2B, TNFRSF12A, ATG4A, NCALD, ALDOC, ZFP36, OR1F1, FBXW11, S100PBP, SPDL1, TRIM27, GOSR2, ZNF710, TOE1, RACK1, SLC4A3, TIMP2, VEZT, ZNF559-ZNF177, KRT2, F2R, MPRIP, OSGEPL1, TERF2IP,
WDR45B, ORM1, TAF11, EXT1, CTRB1, WDFY3, INTS5, IL7R, CACNB3, FGA, SREK1IP1, CD55, SACM1L, SERPINA4, RPS16, EBLN2, DNAJB14, TRIM58, MPP3, ADAMTS5, ZSCAN26, GATB, CYP2C8, RING1, PLIN3,
NUP88, SEC13, ERO1B, CASP8AP2, ORM2, GPAA1, HOPX, ZNF135, FAM53C, SNRPB2, BORCS8, LRCH3, FETUB, RPL29, CRNKL1, RTN1, RBM15B, TRAPPC11, JMJD6, NPIPA6, RTN4, TEX10, MYBL1, SNRPG, RGL2,
FAAP100, NIBAN1, GNS, ANPEP, WDR5B, PLAAT2, LAMTOR5, CTRC, COMMD3-BMI1, TMEM158, TSPAN5, ABI2, TTC13, HBG1, MPHOSPH8, MN1, ITGAV, UBTF, POLR2H, RPL36, RGS1, HDAC3, NONO, LOC122539214, RTP4,
CD164, MAP2K1, FBXW7, GINS1, TRIB1, KIAA0319L, C1GALT1C1, VAMP5, AADAC, PCLAF, LAPTM4A, TBC1D9, EIF4EBP3, FAU, ARFIP1, ZNF721, APOB, SLC4A1, CANX, YIPF6, GPRASP1, RIPK4, PERP, PLEKHG5, TRIM38,
LOC124906280, MYL6, HAL, MUS81, BRWD1, CLPS, NSFL1C, AK2, POLR3F, FKBP15, FGG, RAB1B, TJP1, ZFTA, GTF2H2C, OSER1, PSMB10, HLA-B, LSM1, ATP10D, PLP2, MOSPD1, ZNF548, DHRS2, CD99,
LCMT2, ANXA9, JRK, FAM3C, B3GNT3, RPS28, HSD17B2, ANKRD46, THSD1, ARMC1, ALDH3B2, CA2, SATB1, RPL18, BMP2K, SHBG, UBXN8, SEC22A, MPV17L-BMERB1, GC, CASP3, GNL3, TIA1, MRPS14, IFNAR1,
CLIC4, TMSB10, SCAF4, YPEL1, JUP, TBC1D31, TRIOBP, COLEC11, TRMT13, TMEM39A, CBR4, TUG1, DGCR2, FLCN, ATXN7, GTF2H3, TRMT2B, HEMK1, ACSM1, PCBP4, ELOC, GTPBP8, SPAG4, SUGP2, MRPL11,
ZNF518A, PCDHB3, GTPBP2, ATAD2B, SERPINB8, TAOK3, ACTR1A, PACSIN1, CHST1, ZNF587B, PDGFC, LAIR1, TBC1D8, PIN4, WNT5A, PPL, STEEP1, NME6, GARS1, MOGAT1, FKTN, PSG2, ZBTB10, SLC35H1, FILIP1L,
UBE2E1, DCLRE1A, HNRNPAB, EXO5, MCFD2, PYDC1, HTRA2, AP5S1, DND1, H2AC25, AHCTF1, WT1, PHOSPHO2-KLHL23, CDYL, LRRC40, BHMT, LAMP2, MSTN, SPON2, LIN37, GALNT6, ADA, SLC4A8, SMARCA5, CD22,
PHC2, ZNF839, ZNF280D, YAP1, VAV1, PHLDA3, ABCA12, TOX3, GJB1, RPN2, CBX1, S100A8, HELLS, CPA2, ATP5PF, PTPN3, DUSP12, FTL, IKBKB, IPPK, ZNF74, RDH8, NDEL1, CELA3B, PPP3CC,
HPN, TOP6BL, PRC1, PTOV1, TMEM45A, WDR46, NEDD4, CBX3, PREPL, RPA4, RPS12, BCL7C, HIRIP3, DNASE1L1, ZNF7, TBC1D30, TNKS, H2AX, SEC24C, SOCS5, BCAP31, AIFM2, GLYR1, HMGA2, CILP,
CPA1, SUMF2, SLC17A2, TXNRD2, PDCD11, ELOB, S100A7, CAMK1, DPYSL3, THAP7, PXMP4
